Set: 2,3,7,8-tetrachlorodibenzo-p-dioxin (TCDD) 15625 human GSE16160 sample 3426
Species: Homo sapiens
Database: Enrichr library Drug Perturbations from GEO
Study: GSE16160
Set type: genes differentially expressed after treatment with a drug or compound
Resource: http://www.ncbi.nlm.nih.gov/geo/

Up-regulated or higher (299):
PIK3C2B, PITRM1, MRPL33, MYCBP, PMS1, PRPF3, DCLRE1A, IGFLR1, TMEM39A, C9orf78, HSP90AA1, ETF1, ANKRD46, ZNF217, TREX2, RALA, ACBD3, FANCL, PRKCB, TYW1, MCM9, EBP, PLSCR1, JADE1, CHORDC1,
CHEK2, DNAJB6, RGS2, LOC100509558, STIM1, MANBA, DBH, NPM3, ACVR2B, ADCY8, WDCP, TIPARP, H1-10, RIDA, ZNF528, ATG7, DLG5, UTP25, ESF1, CRISPLD2, HSPB8, TNF, SACM1L, RPL38, TULP4,
CHSY1, ZCCHC2, MRPS35, CRLF2, UBE2Z, LINC00652, GALNT11, WDR43, DTL, INTS8, SEC24B, PARP8, GLRX2, IER3IP1, POLD3, MFHAS1, TEX13A, TRIP12, VPS8, IQGAP1, SLC9A6, ERO1A, FIRRM, SEMA4D, ALKBH1,
PPME1, SESN1, WDR26, RHBDF2, DNM1L, VLDLR, FOLR2, DARS2, YAF2, ASB9, ABCC10, PANK2, SERPINA4, GNPAT, CISD1, PCYOX1L, LY6G6C, EIF2B2, ANPEP, ZNF814, EXOC2, PEX12, ACAT2, HILPDA, WRAP73,
RPS11, NPTN, NT5DC2, C1orf50, RRM2, GTF2A1, GOLIM4, BOLA2, DCLRE1C, UBXN2B, IFT88, SCRIB, RAP2A, PTCD3, PIGN, SUSD6, ZNF276, KCTD9, ERGIC2, CEP72, RPRD1A, SLC20A1, CCNP, HSPE1, ACOX2,
ARMCX3, EIF4A2, LOC100287515, TBXAS1, OR1A1, IK, ID2B, CKS2, SNX27, AUNIP, SDCBP, TXN, ZBED5, TMEM260, STARD13, TMEM147, ACSS3, FOXO3, SSH1, BANP, ITGAL, TAF5, LEMD3, GAS8-AS1, COG5,
MAK, CMTM6, CSTA, PGLYRP1, CSK, RMI1, XPOT, H4C3, TTK, E2F3, KIF14, RNF103, SOBP, CSRP1, MSMO1, ADORA2B, PCTP, WDR37, NDUFS6, PREPL, ASTE1, CFHR2, AGO3, IGHA2, MIR21,
FILIP1L, KLRG1, SELENBP1, FLNB, CSF3R, FASTKD1, TNPO1, ATP6V0E2, CETP, UBN1, PIGF, RSRC1, PAX9, SLC61A1, LOC100508591, USP8, ECE2, SLC19A2, C1orf56, HSPH1, BRD3OS, SPHAR, ABHD3, NPEPPS, KIDINS220,
MXRA5, TGS1, HIPK1, DEFB4A, PORCN, ACOT13, SLCO4A1, NUP58, RNH1, NDUFA3, SETD6, IDH1, LYRM1, TM2D3, RANGRF, PCDHA10, EIF4ENIF1, PMEL, SUPT3H, KIF15, THAP11, EBLN2, TCTN2, SPRY1, ZNF222,
HAUS3, SLC31A1, FBXL5, CEBPB, TTF2, BRD3, UBP1, STIL, PIGA, PIR, GBA1LP, MRPL44, MIS18BP1, WDR76, LOC103344931, MAGT1, PIGK, STK25, AFP, HECA, RMC1, KCNJ9, SNRPE, SLC35E3, USP25,
TFAM, BTBD3, LOC440434, GSK3B, UBFD1, DNAJA1, SMG8, TMEM140, TPMT, MEA1, GOLGA7, PPAT, ANXA6, GAB2, GALNT7, ACKR5, LOC100507328, HOMER1, RPL37A, CCR1, DFFB, NETO2, ZCCHC8, GORASP1, DYNC1LI1,
OPN3, METTL9, DCAF4, MORF4L2, B4GALT3, NDEL1, CHST7, KMT5B, SLIT2, ZMAT4, DYNLT3, B3GALT4, IGF2-AS, POP5, MRTFB, SIAH1, IVNS1ABP, OXR1, MAPK6, KIF5B, RAD9A, NDUFA1, CCNE1, CEP83

Down-regulated or lower (301):
AAMP, AARSD1, ABCA7, ABT1, ADIPOR1, AKT1, ANXA8, AP1G2, AP2M1, APEX1, APOA4, APOBEC3B, AQP5, ARF1, ARL2, ARL4A, ASL, ATP6V0D1, ATP6V1B1, AZU1, BABAM1, BCKDHA, BCKDHB, BCL7B, BDH2,
BIK, BSG, BTBD2, BTN2A3P, C14orf93, C6orf15, CACNA1F, CALML4, CAPNS1, CBS, CBX2, CCDC51, CCDC59, CCL17, CCR3, CD37, CDK7, CENPS, CEP112, CHCHD7, CHI3L1, CHIA, CIRBP, CIRSR, CKMT1A,
CNBP, COG7, COMMD4, COQ6, CREB3L2, CRMP1, CRYGC, CTAGE8, CTSG, CTSS, CUTC, DAP, DBF4B, DCP1A, DCPS, DDA1, DDHD2, DDX19B, DEAF1, DFFA, DGAT1, DHX8, DKFZP586I1420, DKKL1, DNAH6,
DNAJC17, DNASE2, DNPH1, DUSP8, EAPP, ELANE, ENO1, EOLA2, ERAL1, ERI3, FAM120C, FBXW4, FGGY, FHIT, FHOD3, FMNL1, FOLR3, FOSB, FOSL1, FRMPD1, GADD45A, GATC, GCFC2, GDF10, GGTLC2,
GLUL, GPR183, GRAMD1B, GRAMD4, GRK6, GSTM2, GTF2H3, GTPBP6, GUSBP3, HAPSTR1, HAUS4, HIRA, HLA-B, HMBS, HMGB3P1, HOXB1, HSP90AB1, HUNK, IFT52, IGLL1, IL2RG, IL4R, IMPA2, INKA2, INTS14,
IP6K2, IRS2, ITGB2, ITPA, JUP, KAT5, KCNE1, KDELR1, KIF22, KIF2C, KLK6, KRT81, LAP3, LDAF1, LDHAL6B, LGALSL, LIPT1, LMCD1, LOC100507620, LOC150776, LOXL3, LRP3, LYSET, MAD1L1, MARCKSL1,
MAST3, MCRS1, MCUB, MFF, MGAT4B, MIR600HG, MNDA, MOSPD3, MRAS, MRM3, MRPL4, MRPS18B, MRTO4, MSTO1, MT1X, MTR, MYC, NAA80, NAAA, NACAD, NAPA, NFATC4, NINJ2, NIP7, NIPSNAP1,
NQO2, NR1H2, NUTF2, ONECUT1, OR3A3, ORC1, OSR2, OXA1L, P2RY14, PABPC4, PAFAH1B3, PARL, PARP6, PBK, PDHX, PDIA5, PEX2, PFN1, PGAP1, PHC2, PIGL, PITPNC1, PLIN3, PMPCA, PMS2P6,
PMVK, POLD4, POLR1E, POLR2E, POLR3C, POP1, PPP2R1A, PPP5C, PRB4, PRKRA, PRR7, PRTN3, PSMD12, PTCD2, PTER, QDPR, QTRT1, RAB20, RAB31, RBM3, RBM4, RESF1, RFC2, RHOG, RIN1,
RNF125, RNF126, RNF7, RPS4Y1, RTN3, RTP4, RWDD2B, SARS2, SCNN1D, SCPEP1, SDC4, SERPINB1, SERPINB10, SGK3, SLC22A14, SLC22A4, SLC25A28, SLC35F2, SLC50A1, SLC8B1, SMPDL3B, SMS, SMYD3, SMYD5, SNRPA,
SNX17, SOD3, SPAG4, SPON2, SRPX, SSUH2, STAR, STYXL1, TAF1D, TAF4B, TARBP1, TCEA2, TDRD7, TGM5, THOC6, TIMM44, TLE5, TMEM106B, TMEM14B, TMEM243, TNNI2, TPD52L2, TRDV3, TSNAX, TSPOAP1,
TTC23, TUBB2A, TXNRD3, UAP1, UBE2G2, UBE2M, UBE2S, UQCRC2, VIM, VRK1, WDR13, WNT16, YIPF3, YIPF5, YJU2, ZKSCAN3, ZNF12, ZNF195, ZNF264, ZNF277, ZNF280D, ZNF394, ZNF551, ZNF580, ZNF652,
ZNF91
